Organism: Homo sapiens
Source: Enrichr library LINCS L1000 Chem Pert
Set type: genes differentially expressed after treatment with a drug or compound
Resource: https://clue.io/

Up-regulated or higher (99):
- ABCF2 (ATP binding cassette subfamily F member 2)
- ABHD2 (abhydrolase domain containing 2, acylglycerol lipase)
- AK2 (adenylate kinase 2)
- AKR1C2 (aldo-keto reductase family 1 member C2)
- ANKRD12 (ankyrin repeat domain 12)
- ANP32A (acidic nuclear phosphoprotein 32 family member A)
- AOX1 (aldehyde oxidase 1)
- AP2S1 (adaptor related protein complex 2 subunit sigma 1)
- APBB2 (amyloid beta precursor protein binding family B member 2)
- APEH (acylaminoacyl-peptide hydrolase)
- APOBEC3G (apolipoprotein B mRNA editing enzyme catalytic subunit 3G)
- APOE (apolipoprotein E)
- APOOL (apolipoprotein O like)
- ARID5A (AT-rich interaction domain 5A)
- ASB4 (ankyrin repeat and SOCS box containing 4)
- ASRGL1 (asparaginase and isoaspartyl peptidase 1)
- ATP11B (ATPase phospholipid transporting 11B (putative))
- B3GALT1 (beta-1,3-galactosyltransferase 1)
- B3GALT4 (beta-1,3-galactosyltransferase 4)
- BCL2L14 (BCL2 like 14)
- BCL7B (BAF chromatin remodeling complex subunit BCL7B)
- BNC2 (basonuclin zinc finger protein 2)
- BTF3P11 (basic transcription factor 3 pseudogene 11)
- C2CD5 (C2 calcium dependent domain containing 5)
- C5 (complement C5)
- CACNB2 (calcium voltage-gated channel auxiliary subunit beta 2)
- CALM1 (calmodulin 1)
- CASKIN2 (CASK interacting protein 2)
- CBLL1 (Cbl proto-oncogene like 1)
- CCL25 (C-C motif chemokine ligand 25)
- CD320 (CD320 molecule)
- CD81 (CD81 molecule)
- CDH3 (cadherin 3)
- CDHR1 (cadherin related family member 1)
- CFH (complement factor H)
- CGGBP1 (CGG triplet repeat binding protein 1)
- CHEK1 (checkpoint kinase 1)
- CLN3 (CLN3 lysosomal/endosomal transmembrane protein, battenin)
- CLOCK (clock circadian regulator)
- CMPK1 (cytidine/uridine monophosphate kinase 1)
- COL8A2 (collagen type VIII alpha 2 chain)
- COPS7A (COP9 signalosome subunit 7A)
- CPA4 (carboxypeptidase A4)
- CPNE3 (copine 3)
- CRIM1 (cysteine rich transmembrane BMP regulator 1)
- CTF1 (cardiotrophin 1)
- CTRB2 (chymotrypsinogen B2)
- CYP2W1 (cytochrome P450 family 2 subfamily W member 1)
- DCAF10 (DDB1 and CUL4 associated factor 10)
- DGCR6L (DiGeorge syndrome critical region gene 6 like)
- DNAH9 (dynein axonemal heavy chain 9)
- DNMT3L (DNA methyltransferase 3 like)
- DSE (dermatan sulfate epimerase)
- DTX3 (deltex E3 ubiquitin ligase 3)
- DYNC2LI1 (dynein cytoplasmic 2 light intermediate chain 1)
- EP300 (EP300 lysine acetyltransferase)
- EPOR (erythropoietin receptor)
- ERLIN1 (ER lipid raft associated 1)
- ESR1 (estrogen receptor 1)
- FBXO9 (F-box protein 9)
- FLNA (filamin A)
- FLT1 (fms related receptor tyrosine kinase 1)
- GAR1 (GAR1 ribonucleoprotein)
- GATA3 (GATA binding protein 3)
- GPD2 (glycerol-3-phosphate dehydrogenase 2)
- GRID2 (glutamate ionotropic receptor delta type subunit 2)
- GTSE1 (G2 and S-phase expressed 1)
- GYS1 (glycogen synthase 1)
- HEMK1 (HemK methyltransferase 1, mitochondrial release factors N(5)-glutamine)
- HNF4G (hepatocyte nuclear factor 4 gamma)
- IGHM (immunoglobulin heavy constant mu)
- IGSF3 (immunoglobulin superfamily member 3)
- IL16 (interleukin 16)
- IL1R2 (interleukin 1 receptor type 2)
- ITGA10 (integrin subunit alpha 10)
- KCNA3 (potassium voltage-gated channel subfamily A member 3)
- MBNL1 (muscleblind like splicing regulator 1)
- MVB12B (multivesicular body subunit 12B)
- NOL3 (nucleolar protein 3)
- NOP14-AS1 (NOP14 antisense RNA 1)
- NOSIP (nitric oxide synthase interacting protein)
- NRG1 (neuregulin 1)
- PDS5A (PDS5 cohesin associated factor A)
- POLE2 (DNA polymerase epsilon 2, accessory subunit)
- RASGRF1 (Ras protein specific guanine nucleotide releasing factor 1)
- RBM15B (RNA binding motif protein 15B)
- RBMS1 (RNA binding motif single stranded interacting protein 1)
- SLC27A3 (solute carrier family 27 member 3)
- SMC1A (structural maintenance of chromosomes 1A)
- SNCA (synuclein alpha)
- SYNGR3 (synaptogyrin 3)
- THAP11 (THAP domain containing 11)
- TRIM13 (tripartite motif containing 13)
- UBE2C (ubiquitin conjugating enzyme E2 C)
- VIPAS39 (VPS33B interacting protein, apical-basolateral polarity regulator, spe-39 homolog)
- VWA7 (von Willebrand factor A domain containing 7)
- ZNF821 (zinc finger protein 821)
- ZNF83 (zinc finger protein 83)
- ZNF862 (zinc finger protein 862)

Down-regulated or lower (113):
AAGAB, AASS, ABCC5, ACAA2, ADAMTS7, ADRB2, AICDA, AKT1, AKTIP, ALPL, ANGPT2, APC2, APIP, AQP1, AQP7, ARAP2, ARHGAP19, ARHGAP22, ARHGAP33, ARL3, ASAP3, ATP2B3, ATP6V0E1, ATP9A, BCLAF1,
BDH2, BIRC2, BLZF1, BTBD7, C19orf53, CALU, CCND2, CCR1, CDC42EP4, CDK10, CDKN2D, CEP57, CHD3, CHD7, CHP2, CLEC7A, COCH, COL4A3, COPZ1, COX7C, CPA2, CPNE6, CREBBP, CROCCP3, CTDSP2,
DAXX, DFFB, DKK3, DOCK5, DRAM1, DSP, DTNA, EIF5A, ELK4, EPS8L2, ERAL1, EVA1B, F11R, FAIM, FAM149B1, FERMT2, FTSJ1, GADD45B, GHR, GRN, HAVCR1, HBB, HLA-DMA, HROB, IFT122,
ITGB4, KDM3A, KHDRBS3, KIF22, KNG1, KNL1, LINC01565, LYST, MAPKAPK2, NALF2, NOX4, NR2E3, NUP62, NUS1P3, ODR4, OXCT1, P4HA2, PEX11A, PIGF, PIN1, POP4, PRPF18, PRY, PVR, RC3H2,
RECK, RPN1, SEC63, SH3BP5, SLC2A6, SLC37A4, TDRD3, TLCD3A, TMED10, TP53BP1, VPS26C, XBP1, YRDC

Set: CPC002 HA1E 24H-pd 198306-10.0
